SPTBN1
Homo sapiens, CM4AI KOLF21J CRISPRi Gene Perturbation Atlas, Harmonizome

Up-regulated genes (182):
AANAT, ACE2, ACKR1, ADGRA1, ADGRG1, AIFM3, AKR7A3, ALX1, ANK1, APOBEC3H, AQP3, ARHGAP27, ASPN, ASZ1, B3GALT2, BCL2A1, BCL2L15, BRDT, BTBD16, C11orf87, C16orf78, C18orf63, C1QTNF9, C2orf42, C4orf17,
C8orf74, CACNA1S, CAMSAP1, CCDC68, CCNI2, CDHR5, CDK5RAP3, CES4A, CETP, CFP, CHIA, CIAO2A, CLEC18B, CLIC3, CLIP4, CNTRL, COMP, CPA4, CST9L, CSTA, CTXN3, CYP2C19, DEFB1, DHH, DHX36,
DIRAS2, DLK2, DPEP2NB, DRC4, DTX2, EBF2, EEF1G, F2, FAM25A, FBLN7, FKBP10, FKBP1C, FOLR3, GABRG2, GAD1, GATA1, GBP3, GCOM1, GHRH, GJC2, GLOD5, GLT6D1, GOLGA6B, GP1BB, GPR12,
GPR149, GRXCR2, HHLA2, HMGCLL1, IDH3B, IFNK, IL18R1, IL18RAP, IL19, IL22RA1, IL36R, IL5RA, IRF5, ISCA1, KCNA1, KCNJ4, KHDC1L, KMO, KRTAP13-4, KRTAP5-10, LBHD1, LCOR, LMX1B, LRTM3, LTB4R2,
MAB21L1, MAP3K19, MEGF9, MGAM2, MMP12, MS4A15, MS4A3, MT3, MYH14, NBPF12, NCKAP1, NCKAP1L, NCR3, NLRP6, NOBOX, NPAS4, NPBWR1, NPY2R, OR13H1, OR1L8, OR2AG1, OR4D1, OR52A5, OR9H1, OXLD1,
P2RY13, PCDHGA7, PCDHGB4, PCDHGC5, PGA5, PIH1D1, PLA2G2A, PLD6, PLRG1, PPBP, PROZ, PRSS36, PTPN22, PXT1, RAI2, RAMP3, RGPD4, RORC, SCML1, SFXN3, SLC17A8, SLC2A7, SLC2A8, SLC51B, SOAT2,
SPINK4, ST6GALNAC2, STARD6, STAT5B, STX11, SV2A, TACR2, TAF6, TBXT, TCF21, TDRD9, TENT5C, TEX12, THAP4, TIMD4, TLDC2, TLR7, TMEM126A, TMIGD2, TMT1B, TNFRSF19, TOPAZ1, TPBGL, TPSB2, TUB,
USP50, XCR1, YIPF7, ZMYND10, ZNF263, ZNF436, ZP2
